Organism: Homo sapiens
Source: CM4AI KOLF21J CRISPRi Gene Perturbation Atlas, Harmonizome

Up-regulated genes (327):
ACTL8 ADAM33 ADARB1 ADCYAP1R1 ADGRE3 ADRA1D AIFM3 AKR1B15 AMIGO1 AMOTL1 ANK2 APBB1IP APOA2 ARHGAP15 ARHGDIB ASB9 ATOH1 AWAT2 BAZ1A BBS5 BBX BHLHA9 BIRC2 BMP5 BRINP3
C11orf71 C6orf58 C9orf152 CACNA2D4 CARF CCNA1 CCR3 CD27 CDC14B CELF6 CELSR2 CGB7 CHCHD4 CHLSN CHST9 CHTF8 CLCNKA CLEC12A CLEC14A CLIC1 CLIP4 CNDP1 COIL CREB3 CRYZL2P-SEC16B
CSAG3 CSF3R CSPG4 CTSF CXCL13 DAPL1 DBX2 DCLK3 DEGS2 DEUP1 DHRS2 DHX8 DKK2 DLX5 DNAH14 DND1 DOK3 DOP1B DRC1 DRICH1 DTWD1 DUSP23 DUSP6 DYDC1 EBF3
EGR4 EOGT EQTN ERGIC1 F12 F5 FAIM2 FAM131C FAM167A FAM81B FAM9B FCGBP FGF7 FGFBP2 FMR1NB FRAT1 FRRS1L FSCN1 GABRB3 GAPDHS GBA3 GBP6 GEMIN4 GHRH GLIPR1L2
GLRA3 GPR171 GPR34 GPR68 GRAMD1C GSC2 GSTK1 GSTT2B GTF2A1L H3-5 H4C12 HCRTR1 HDDC3 HEATR9 HEPN1 HIC1 HLA-DRA HMMR HMX1 HSPA1L HTD2 HTRA3 HYPK IDH3A IER3
IL17D IL40 IMPG1 INHBA ISM2 ITGA11 KCNJ11 KCTD13 KIF14 KIFBP KISS1 KLHL22 KLHL41 KLRF1 KMO LAG3 LAPTM5 LCN2 LINGO2 LMX1B LPP LRRC46 LRRC55 LRRC71 LRRC8E
MAB21L3 MAPK11 MAPK4 MB MDFI MEGF6 MEIG1 MESP1 METAP2 MFHAS1 MMP12 MMP3 MSI1 MTARC2 MYB MYH6 MYL10 MYT1 MYT1L NCBP2AS2 NCF1 NDC1 NDRG2 NEU4 NFYA
NHLRC4 NKIRAS2 NPAS3 NPY NR0B1 NSF NTMT1 NUBPL NUDT18 NXNL2 NYAP2 ODAD2 OR14A16 OR52N5 OR6B1 OTOF PATL1 PAX2 PAX5 PCDH11X PCDHB9 PCDHGB4 PCDHGC4 PCED1B PDZK1IP1
PEAK3 PEMT PGAM1 PIGZ PIK3C2G POLR2A POMT2 PPIL6 PRDM1 PRICKLE4 PROKR2 PRR22 PRRT1 PRXL2A PSORS1C2 PTEN PTGFR PTGS2 PTPN5 PYGM RAB32 RABGGTA RAI2 RASL11B RBBP8
RECK RELN RENBP RHOJ RNF183 ROPN1B RRP36 RSPH9 SCNN1G SDS SEC11A SEMA6A SEMA6C SEPTIN8 SH3GLB1 SHOX2 SLC16A8 SLC22A10 SLC26A2 SLC2A2 SLC39A12 SLC44A5 SLC4A1 SLC51B SLC8A3
SLCO4C1 SLIT2 SMIM41 SNAPC1 SNRPD3 SP5 SPAG16 SPAG4 SPAM1 SPATA6 SPCS1 SPEF2 SPHK1 SPINK13 STAB1 STARD3NL SYNGR3 TBCD TBX20 TCEA2 TCF20 TCP11L1 TEX26 TEX36 TFB1M
TFEB THSD4 TIGD6 TIPE2 TMEM269 TMEM275 TMEM86B TMEM88 TMSB4X TNRC6C TP63 TPPP TPX2 TRHR TRIOBP TRPM1 TSLIG1 TTC9B TTLL13 TYSND1 UBA7 UBALD2 UBASH3B UCK1 UCP3
UPK3BL2 URM1 UROC1 USP38 UTS2B VAMP2 VSIG1 VSTM1 VXN WDR64 WFDC11 YIPF7 ZBTB34 ZMAT3 ZNF141 ZNF184 ZNF441 ZNF580 ZNF625 ZNF646 ZNF648 ZNF660-ZNF197 ZNF696 ZNF703 ZNF823
ZNF83 ZNF835

Silenced gene: TAF11
